Set: GSE143782 6 V 1 CALCITRIOL HUMAN
Species: Homo sapiens
Database: Enrichr library RummaGEO DrugPerturbations 2025
Study: GSE143782
Set type: genes differentially expressed after treatment with a drug or compound
Resource: https://rummageo.com/

Up-regulated or higher (285):
OSMR, VAMP7, EVC, SSPN, CYP24A1, FER1L6, APBB1, RNF150, FBXO3, UGT2B15, ZNF677, ARHGAP29, CDC42BPB, MAT2B, DPY19L1, AXL, LGR4, HS3ST3A1, GSKIP, ONECUT3, SERPINB7, HMGCLL1, SREK1, ANXA5, SYNC,
MOB1A, IFNAR1, LACC1, CD70, ABCB11, CAV2, CYFIP1, COLEC12, NR3C2, FAM3C, C8orf48, CCDC122, IRS1, LPCAT1, MAGT1, KCTD21, MAST4, TRAK2, GOLGB1, IL6ST, FRYL, YAP1, NIPAL1, LONP2, SYT9,
TMSB15B, CD58, PCDH7, MAGED4B, RBM43, SREK1IP1, ERBIN, TM9SF3, COL4A3, CCN2, SLC4A4, FCHO2, NALF1, AMIGO3, HYCC2, NUPR2, AKAP11, CD59, JAK2, HS3ST3B1, ZNF462, CAPZA1, ZSCAN23, KRT7, RAI2,
CARNMT1, DDX60L, NEFL, CPM, NHS, CTBS, CHST2, NPBWR1, DHRS9, BBS12, RAB18, ZNF300, FNDC1, MOSMO, SHOC2, CDC50A, SLC35A1, ZNF430, AP1S3, SERINC2, VPS13D, CNTN3, DDAH1, SLTM, SETD7,
MUC5B, DNAAF9, UHMK1, MAN1A2, BLOC1S6, ZNF518B, WSCD1, INA, ABHD2, PALM2AKAP2, CDC50B, TMEM131, ZNF132, NOTCH2, ITGB1, BMPR2, KLK6, WNT7A, ZSWIM6, CERT1, LONRF2, NBPF1, PIGN, IQGAP1, EGFR,
STOX2, ZNF883, SLC30A5, TRIP12, SVIL, EFEMP1, ZNF304, NEK7, PCYOX1, ZSCAN18, SPIRE1, MBNL1, EPHA4, POLK, FER, PCMTD1, ITGB8, BHLHE41, TMEM144, BROX, TENM4, WFDC5, CD109, DENND1B, IFNGR1,
LAMA4, TFPI2, ALDH3A2, RNPC3, CDC37L1, STOM, ANKRD33B, CFLAR, WDR44, CYP3A5, SLC30A9, TUSC3, BIRC3, BRINP1, BTBD7, SLC5A8, FUT8, CNNM1, SGMS2, GSTM2, ADGRA1, TNPO1, SLC30A1, MUC16, NFIB,
RNF128, FGF13, CNTN1, MMP10, PROC, CMPK1, DOCK5, MEI4, NOVA1, FUT9, CHIC1, MMP1, RAB8B, GNPDA2, ADAM9, PPP3CA, CHMP2B, SPON1, RAB6D, NT5C2, BANK1, SLC35F3, RBM46, REEP3, RSPH3,
USP44, FPGT, ELOVL4, TDRP, HERC4, PCDHGB4, MCC, ARMCX1, NDN, GLRB, PDZD8, ZNF334, CFAP300, RRM2B, UEVLD, GJA3, SCAMP1, RAB34, TMEM245, HTR1B, EDIL3, ACTR2, YIPF5, SLC25A24, TRIM33,
CMTR2, DYNLT3, TNFRSF9, PSD3, TMEM47, SOX21, AHNAK2, SPG11, COL4A4, CCDC85A, RNF141, FGFR2, PDE1C, ARPC5, KCNJ12, PARP4, ZNF229, KLF9, NCOA4, RAB27B, TWSG1, KRABD1, LRAT, SNAP23, THRB,
ETFDH, RNF125, EFL1, ATP2C1, NCEH1, LIFR, SEC14L1, ITGA6, LNX1, NWD1, FBN2, KCTD1, ELOVL7, MIER3, TMEM87B, KPNA3, SLC30A7, TEP1, TRIM23, FBXO28, TGFBR2, TIMP2, EVI5, NRG1, SMAD3,
ANO5, THUMPD1, RBM41, SYT12, SYPL1, TNFRSF21, CTSE, TSPYL5, FARP2, ITGA2

Down-regulated or lower (91):
- OPLAH (5-oxoprolinase, ATP-hydrolysing)
- PTMS (parathymosin)
- RALY (RALY heterogeneous nuclear ribonucleoprotein)
- PHB2 (prohibitin 2)
- PREB (prolactin regulatory element binding)
- GTF2IRD1 (GTF2I repeat domain containing 1)
- OTX1 (orthodenticle homeobox 1)
- LTF (lactotransferrin)
- SLA2 (Src like adaptor 2)
- CYP17A1 (cytochrome P450 family 17 subfamily A member 1)
- GPR3 (G protein-coupled receptor 3)
- GET4 (guided entry of tail-anchored proteins factor 4)
- DACH1 (dachshund family transcription factor 1)
- CHRNA1 (cholinergic receptor nicotinic alpha 1 subunit)
- TEAD4 (TEA domain transcription factor 4)
- LSP1 (lymphocyte specific protein 1)
- TNFSF12-TNFSF13 (TNFSF12-TNFSF13 readthrough)
- COMTD1 (catechol-O-methyltransferase domain containing 1)
- GZMB (granzyme B)
- CRIPTO (cripto, EGF-CFC family member)
- NFE2 (nuclear factor, erythroid 2)
- TMEM63C (transmembrane protein 63C)
- RBBP8NL (RBBP8 N-terminal like)
- CRACR2A (calcium release activated channel regulator 2A)
- RAB3IL1 (RAB3A interacting protein like 1)
- FMNL3 (formin like 3)
- KCNE5 (potassium voltage-gated channel subfamily E regulatory subunit 5)
- DCAF15 (DDB1 and CUL4 associated factor 15)
- SMOC2 (SPARC related modular calcium binding 2)
- LNX1 (ligand of numb-protein X 1)
- CLASRP (CLK4 associating serine/arginine rich protein)
- EIF4EBP1 (eukaryotic translation initiation factor 4E binding protein 1)
- KRT23 (keratin 23)
- HNRNPA1L3 (heterogeneous nuclear ribonucleoprotein A1 like 3)
- GRIK4 (glutamate ionotropic receptor kainate type subunit 4)
- ARL6IP4 (ARF like GTPase 6 interacting protein 4)
- PCDHB15 (protocadherin beta 15)
- LAPTM5 (lysosomal protein transmembrane 5)
- TFAP4 (transcription factor AP-4)
- C12orf57 (chromosome 12 open reading frame 57)
- PITX2 (paired like homeodomain 2)
- HPN (hepsin)
- AXIN2 (axin 2)
- PITX1 (paired like homeodomain 1)
- NELFCD (negative elongation factor complex member C/D)
- WFS1 (wolframin ER transmembrane glycoprotein)
- TBKBP1 (TBK1 binding protein 1)
- SFSWAP (splicing factor SWAP)
- UBE2S (ubiquitin conjugating enzyme E2 S)
- SHMT2 (serine hydroxymethyltransferase 2)
- ATG101 (autophagy related 101)
- TUBB8 (tubulin beta 8 class VIII)
- CACNB1 (calcium voltage-gated channel auxiliary subunit beta 1)
- SPMAP1 (sperm microtubule associated protein 1)
- ZNF219 (zinc finger protein 219)
- DRC1 (dynein regulatory complex subunit 1)
- PDAP1 (PDGFA associated protein 1)
- ZNF335 (zinc finger protein 335)
- MZT2B (mitotic spindle organizing protein 2B)
- LHX6 (LIM homeobox 6)
- FBRSL1 (fibrosin like 1)
- CST2 (cystatin SA)
- F13A1 (coagulation factor XIII A chain)
- SYNGR1 (synaptogyrin 1)
- DAZAP1 (DAZ associated protein 1)
- ACTR5 (actin related protein 5)
- CMC2 (C-X9-C motif containing 2)
- NR4A1 (nuclear receptor subfamily 4 group A member 1)
- KRT39 (keratin 39)
- TLX1 (T cell leukemia homeobox 1)
- LSM14B (LSM family member 14B)
- TPSB2 (tryptase beta 2)
- RP9 (RP9 pre-mRNA splicing factor)
- LRRC2 (leucine rich repeat containing 2)
- FBXL6 (F-box and leucine rich repeat protein 6)
- CST1 (cystatin SN)
- LRRC74A (leucine rich repeat containing 74A)
- RUNX3 (RUNX family transcription factor 3)
- SMPD4 (sphingomyelin phosphodiesterase 4)
- PAFAH1B3 (platelet activating factor acetylhydrolase 1b catalytic subunit 3)
- LEF1 (lymphoid enhancer binding factor 1)
- TH (tyrosine hydroxylase)
- ADAMTS10 (ADAM metallopeptidase with thrombospondin type 1 motif 10)
- CST4 (cystatin S)
- NT5C (5', 3'-nucleotidase, cytosolic)
- TBX1 (T-box transcription factor 1)
- NXPH3 (neurexophilin 3)
- CRIPTO3 (cripto, EGF-CFC family member 3)
- SLC52A2 (solute carrier family 52 member 2)
- ASGR2 (asialoglycoprotein receptor 2)
- GAREM2 (GRB2 associated regulator of MAPK1 subtype 2)
